morantel-7010
Homo sapiens, Enrichr library Old CMAP

Set type: genes differentially expressed after treatment with a drug or compound
Resource: http://www.broadinstitute.org/cmap/

Up-regulated or higher (100):
- ACSF2 (acyl-CoA synthetase family member 2)
- ADCK2 (aarF domain containing kinase 2)
- ADGRL1 (adhesion G protein-coupled receptor L1)
- AHI1 (Abelson helper integration site 1)
- AK2 (adenylate kinase 2)
- AKR7A3 (aldo-keto reductase family 7 member A3)
- APOL2 (apolipoprotein L2)
- ARHGEF11 (Rho guanine nucleotide exchange factor 11)
- ASAP3 (ArfGAP with SH3 domain, ankyrin repeat and PH domain 3)
- C22orf46P (chromosome 22 open reading frame 46, pseudogene)
- CADM3 (cell adhesion molecule 3)
- CLCN7 (Cl-/H+ antiporter 7)
- CNOT4 (CCR4-NOT transcription complex subunit 4)
- CRELD1 (CRELD disulfide isomerase 1)
- CRYGC (crystallin gamma C)
- CYRIB (CYFIP related Rac1 interactor B)
- DDX17 (DEAD-box helicase 17)
- DESI2 (desumoylating isopeptidase 2)
- DNMT3A (DNA methyltransferase 3 alpha)
- DTNA (dystrobrevin alpha)
- ERC1 (ELKS/RAB6-interacting/CAST family member 1)
- ERCC4 (ERCC excision repair 4, endonuclease catalytic subunit)
- F2R (coagulation factor II thrombin receptor)
- FSCN1 (fascin actin-bundling protein 1)
- FST (follistatin)
- FUT1 (fucosyltransferase 1 (H blood group))
- G3BP1 (G3BP stress granule assembly factor 1)
- GADD45B (growth arrest and DNA damage inducible beta)
- GARRE1 (granule associated Rac and RHOG effector 1)
- GRIA3 (glutamate ionotropic receptor AMPA type subunit 3)
- HLA-J (major histocompatibility complex, class I, J (pseudogene))
- HNF4A (hepatocyte nuclear factor 4 alpha)
- HNRNPU (heterogeneous nuclear ribonucleoprotein U)
- HPS1 (HPS1 biogenesis of lysosomal organelles complex 3 subunit 1)
- IGHMBP2 (immunoglobulin mu DNA binding protein 2)
- ING1 (inhibitor of growth family member 1)
- KDM4A (lysine demethylase 4A)
- KLHL28 (kelch like family member 28)
- LMNA (lamin A/C)
- LOC150759
- MAGOH2P (mago homolog 2, pseudogene)
- MAPK7 (mitogen-activated protein kinase 7)
- MASP2 (MBL associated serine protease 2)
- MAST4 (microtubule associated serine/threonine kinase family member 4)
- MCC (MCC regulator of Wnt signaling pathway)
- MINK1 (misshapen like kinase 1)
- MLX (MAX dimerization protein MLX)
- MMP3 (matrix metallopeptidase 3)
- N4BP2L2 (NEDD4 binding protein 2 like 2)
- NDE1 (nudE neurodevelopment protein 1)
- NF1 (neurofibromin 1)
- NF2 (NF2, moesin-ezrin-radixin like (MERLIN) tumor suppressor)
- NKX3-1 (NK3 homeobox 1)
- NPIPB15 (nuclear pore complex interacting protein family member B15)
- OTOF (otoferlin)
- OTUD3 (OTU deubiquitinase 3)
- OVGP1 (oviductal glycoprotein 1)
- PAOX (polyamine oxidase)
- PATJ (PATJ crumbs cell polarity complex component)
- PDGFB (platelet derived growth factor subunit B)
- PHC1 (polyhomeotic homolog 1)
- PIM2 (Pim-2 proto-oncogene, serine/threonine kinase)
- PLAGL1 (PLAG1 like zinc finger 1)
- PLK3 (polo like kinase 3)
- PLPPR2 (phospholipid phosphatase related 2)
- PML (PML nuclear body scaffold)
- PPM1F (protein phosphatase, Mg2+/Mn2+ dependent 1F)
- PPP2R5B (protein phosphatase 2 regulatory subunit B'beta)
- PPP3R1 (protein phosphatase 3 regulatory subunit B, alpha)
- PRPF18 (pre-mRNA processing factor 18)
- PTPN21 (protein tyrosine phosphatase non-receptor type 21)
- RAB40B (RAB40B, member RAS oncogene family)
- RCAN1 (regulator of calcineurin 1)
- RTEL1 (regulator of telomere elongation helicase 1)
- SAV1 (salvador family WW domain containing protein 1)
- SCGB2A2 (secretoglobin family 2A member 2)
- SEMA3B (semaphorin 3B)
- SH2B3 (SH2B adaptor protein 3)
- SH2D3A (SH2 domain containing 3A)
- SKIL (SKI like proto-oncogene)
- SLC12A6 (solute carrier family 12 member 6)
- SLC6A8 (solute carrier family 6 member 8)
- SNX13 (sorting nexin 13)
- SUPT3H (SPT3 homolog, SAGA and STAGA complex component)
- TBCD (tubulin folding cofactor D)
- TIMM50 (translocase of inner mitochondrial membrane 50)
- TNFAIP2 (TNF alpha induced protein 2)
- TONSL (tonsoku like, DNA repair protein)
- TRAPPC14 (trafficking protein particle complex subunit 14)
- TTC28 (tetratricopeptide repeat domain 28)
- TUBA3C (tubulin alpha 3c)
- URB2 (URB2 ribosome biogenesis homolog)
- USB1 (U6 snRNA biogenesis phosphodiesterase 1)
- VPS37A (VPS37A subunit of ESCRT-I)
- XAB2 (XPA binding protein 2)
- ZCCHC24 (zinc finger CCHC-type containing 24)
- ZNF350 (zinc finger protein 350)
- ZNF573 (zinc finger protein 573)
- ZNF778 (zinc finger protein 778)
- ZSCAN12 (zinc finger and SCAN domain containing 12)

Down-regulated or lower (100):
- CREB3L2 (cAMP responsive element binding protein 3 like 2)
- THAP10 (THAP domain containing 10)
- ZNF35 (zinc finger protein 35)
- BTBD2 (BTB domain containing 2)
- DCAF10 (DDB1 and CUL4 associated factor 10)
- P2RX5 (purinergic receptor P2X 5)
- ARID3A (AT-rich interaction domain 3A)
- DHX35 (DEAH-box helicase 35)
- YEATS2 (YEATS domain containing 2)
- RNF19A (ring finger protein 19A, RBR E3 ubiquitin protein ligase)
- TMOD3 (tropomodulin 3)
- PAFAH1B2 (platelet activating factor acetylhydrolase 1b catalytic subunit 2)
- KRI1 (KRI1 homolog)
- IMPACT (impact RWD domain protein)
- PHLPP1 (PH domain and leucine rich repeat protein phosphatase 1)
- PARD6A (par-6 family cell polarity regulator alpha)
- NECAB3 (N-terminal EF-hand calcium binding protein 3)
- COCH (cochlin)
- SREBF2 (sterol regulatory element binding transcription factor 2)
- TUT7 (terminal uridylyl transferase 7)
- LOC51152
- PTDSS2 (phosphatidylserine synthase 2)
- GLCE (glucuronic acid epimerase)
- C11orf68 (chromosome 11 open reading frame 68)
- ASB8 (ankyrin repeat and SOCS box containing 8)
- MAPK3 (mitogen-activated protein kinase 3)
- SGTA (small glutamine rich tetratricopeptide repeat co-chaperone alpha)
- INTS14 (integrator complex subunit 14)
- ADAM15 (ADAM metallopeptidase domain 15)
- BEX4 (brain expressed X-linked 4)
- NRGN (neurogranin)
- KRT13 (keratin 13)
- HOOK1 (hook microtubule tethering protein 1)
- DDX31 (DEAD-box helicase 31)
- CA11 (carbonic anhydrase 11 (inactive))
- IPPK (inositol-pentakisphosphate 2-kinase)
- TCTA (T cell leukemia translocation altered)
- TNFSF13 (TNF superfamily member 13)
- RPL13P5 (ribosomal protein L13 pseudogene 5)
- MEIS3P1 (Meis homeobox 3 pseudogene 1)
- PLD3 (phospholipase D family member 3)
- TTLL1 (TTL family tubulin polyglutamylase complex subunit L1)
- TUBA3D (tubulin alpha 3d)
- CEMIP2 (cell migration inducing hyaluronidase 2)
- SLC12A8 (solute carrier family 12 member 8)
- SKA1 (spindle and kinetochore associated complex subunit 1)
- ZMAT5 (zinc finger matrin-type 5)
- C10orf88 (chromosome 10 open reading frame 88)
- CTAGE9 (CTAGE family member 9)
- KLHL26 (kelch like family member 26)
- BBS10 (Bardet-Biedl syndrome 10)
- PIGZ (phosphatidylinositol glycan anchor biosynthesis class Z (Gwada blood group))
- RIBC2 (RIB43A domain with coiled-coils 2)
- SLC25A22 (solute carrier family 25 member 22)
- MOK (MOK protein kinase)
- TWSG1 (twisted gastrulation BMP signaling modulator 1)
- DHX38 (DEAH-box helicase 38)
- PIBF1 (progesterone immunomodulatory binding factor 1)
- SLC29A3 (solute carrier family 29 member 3)
- CPAP (centrosome assembly and centriole elongation protein)
- RCBTB1 (RCC1 and BTB domain containing protein 1)
- FAM86C1P (family with sequence similarity 86 member C1, pseudogene)
- DYNC2H1 (dynein cytoplasmic 2 heavy chain 1)
- WDR13 (WD repeat domain 13)
- MYL5 (myosin light chain 5)
- ORAI3 (ORAI calcium release-activated calcium modulator 3)
- IPO13 (importin 13)
- MTERF1 (mitochondrial transcription termination factor 1)
- ZNF14 (zinc finger protein 14)
- LINS1 (lines homolog 1)
- AGPAT3 (1-acylglycerol-3-phosphate O-acyltransferase 3)
- WDR4 (WDR4 tRNA N7-guanosine methyltransferase non-catalytic subunit)
- RNF38 (ring finger protein 38)
- MAMLD1 (mastermind like domain containing 1)
- C1orf115 (chromosome 1 open reading frame 115)
- PSTPIP2 (proline-serine-threonine phosphatase interacting protein 2)
- TSPAN5 (tetraspanin 5)
- PROCR (protein C receptor)
- TIMM10B (translocase of inner mitochondrial membrane 10B)
- NCK2 (NCK adaptor protein 2)
- RASSF1 (Ras association domain family member 1)
- SMPDL3B (sphingomyelin phosphodiesterase acid like 3B)
- NSD1 (nuclear receptor binding SET domain protein 1)
- GAREM1 (GRB2 associated regulator of MAPK1 subtype 1)
- PIP5K1C (phosphatidylinositol-4-phosphate 5-kinase type 1 gamma)
- H2AC14 (H2A clustered histone 14)
- CEP85 (centrosomal protein 85)
- PELI1 (pellino E3 ubiquitin protein ligase 1)
- LRRC61 (leucine rich repeat containing 61)
- ITPRID2 (ITPR interacting domain containing 2)
- ULBP2 (UL16 binding protein 2)
- NKAIN1 (sodium/potassium transporting ATPase interacting 1)
- RHBDF2 (rhomboid 5 homolog 2)
- LGALS3BP (galectin 3 binding protein)
- ATG2B (autophagy related 2B)
- XPNPEP3 (X-prolyl aminopeptidase 3)
- PTPRG (protein tyrosine phosphatase receptor type G)
- LMCD1 (LIM and cysteine rich domains 1)
- SLC25A40 (solute carrier family 25 member 40)
- NES (nestin)
